Organism: Homo sapiens
Source: Harmonizome dataset NIBR DRUG-seq U2OS MoA Box Gene Expression Profiles
Set type: drug perturbation
Association: gene-drug perturbation associations by differential expression of gene following drug perturbation
Measurement: gene expression by RNA-seq

Decreased expression (1):
- MYL6 (myosin light chain 6)

Gene list: BA-92-YC70_0.1uM
Dose=0.1uM, Temozolomide (Novartis, 5394)
Link: https://pubchem.ncbi.nlm.nih.gov/compound/5394
